Set: Medroxyprogesterone acetate_C-33 A
Species: Homo sapiens
Database: Harmonizome dataset Tahoe Therapeutics Tahoe 100M Perturbation Atlas
Description: Medroxyprogesterone acetate perturbation in C-33 A cell line (Tahoe Therapeutics)
Set type: drug perturbation
Association: gene-drug perturbation associations by differential expression of gene following drug perturbation
Measurement: gene expression by RNA-seq

Increased expression (100):
COL5A2, ADGRG6, ERBB4, SOX5, EEF1G, EEF2, TOX, GAPDH, PKM, PABPC1, ZNF608, MKI67, CENPF, PGK1, MLLT10, JMJD1C, NALF1, EIF2AK2, CDH18, PDE4D, HSP90AA1, SEMA3D, WLS, PDIA3, TOP2A,
KTN1, MATR3, LDHB, BCAS3, RHOA, RAPGEF2, XPO1, CNOT1, EIF4G2, SHROOM3, FLNA, KHDRBS1, POTEF, LRBA, WNK1, SYNE2, BAZ1B, TBC1D5, KIF5B, ENO1, EGLN1, ARHGEF12, ERO1A, PDE3B, SF3B1,
EXOC6B, BCLAF1, CENPE, IGF2BP2, YWHAH, PHF21A, DST, PBX3, BNC2, TRIP12, ANKS1B, SERBP1, ARID1B, USP9X, FBXL7, NFAT5, PRICKLE1, TMX3, ACTR2, NR2F1, EIF2S3, RPL4, SFPQ, NFIB, NFIA,
HP1BP3, PHLPP1, IMMP2L, LSM14A, BNIP3, SRRM2, CCNL1, NSD2, ANKRD17, NUP58, NONO, APLP2, SCAF11, CDC42BPA, NRDC, PNPT1, ACTG1, HSPD1, ERBIN, BACH2, MAGEA4, USP32, SPTBN1, NBEAL1, SMAD9

Decreased expression (100):
NPAS3 HSPA5 SLIT2 RCC1 CTNNA2 RPS24 NEBL ARHGAP32 RPS8 HNRNPH1 SOX4 TENM3 TAS2R14 TMSB10 RPS21 VPS13A TBC1D22A MT2A FMNL2 RPL31 RPL23 HSP90B1 RPL34 SMYD3 CTNNA3
DSCAM PTMA KDM3A NAP1L1 RPS27A TPT1 UBE2E2 RPLP2 MSH4 UBE3C ARB2A PARD3 RPL26 ASH1L ARID4B ITGB1 RPL37 SBF2 SNX14 ZNF217 GBE1 ATP9A RPS29 ASCC3 ATM
GALNTL6 UBR5 RPL12 NOP58 MYL12A CCDC138 TRA2A ANKLE2 MIB1 DENND1A SEC31A DIAPH2 ACBD6 NPM1 ANKRD11 RPL9 TMEM178B RPL36A RPL11 CACNB4 AFG2A MTHFD1L RPL32 EIF4A1 LRPPRC
TBC1D32 CTNND1 RPL7A TMEM14B MYL12B ZNF407 OSBPL10 RPS16 HLA-B LRRC23 EGFR RPS19 ITSN1 CFDP1 PRELID2 RRBP1 PDIA4 RPL5 RPL28 RPS15 PPP6R3 CCDC47 SLC4A7 SAFB2 STX8
